Organism: Mus musculus (genes given as human orthologs)
Source: ChEA3 benchmark signatures
Content: genes that go up after a single transcription factor is knocked out, knocked down or overexpressed (GEO study)

Genes (179):
ABCA6, ABRAXAS2, ACKR3, ACOXL, ACSBG1, ADAMTS7, AJUBA, ANKRD37, ANKRD46, ARL6IP6, ARMCX1, AXDND1, BBS10, BEX1, CACNB2, CATSPER1, CATSPERD, CBY2, CCDC174, CCDC185, CCDC87, CCDC89, CD207, CD4, CDH18,
CDH9, CELSR3, CENPT, CFAP65, CHD6, CHST8, CMA1, CNPY1, CNPY4, COQ7, CPAP, CPEB1, CRIPTO, CRISP2, CSF2RBP1, CSHL1, DGKI, DIO3OS, DTWD1, EEA1, EFCAB9, ENKUR, EPHA4, EPHX4, EPOR,
EPPIN, EXOC3L4, F13B, FAM167B, FAM170A, FAM222A, FBXW4, FGD5, FSTL3, GABRR2, GEMIN4, GLRA2, GPR65, GTSE1, HDAC6, HEPH, HHIPL1, HMGXB3, HSPB9, HTR4, IGK, IL20RB, INTS6L, ISL2, IZUMO4,
KAT8, KCNA5, KCNC2, KCNJ2, KCNQ3, KLHDC8B, KLRA1P, KRT27, KRT32, KRT33A, KRTAP8-1, LEAP2, LGMN, LMLN, LMX1A, LRP1B, LRP6, LRRC2, LRRC3B, LRRC63, LTB, LURAP1, MAK16, MAPKAPK5, MBIP,
MCEMP1, MEGF10, METTL18, MLANA, MRAP, MS4A18, MTURN, NAA20, NAALADL1, NAGA, NANP, NAPSA, NEURL3, NKX3-2, NPY5R, NTN3, NUDT10, OCSTAMP, OSBPL11, OTX1, PACS2, PAQR4, PBDC1, PCDHGC4, PDE6B,
PGAM5, PIK3R3, PLEKHD1, PPIL6, PPP1R35, PPP3R2, QRFPR, QRICH2, RBP7, RCE1, ROBO2, RTN4R, RTN4RL2, SDSL, SLC16A12, SLC23A3, SLC25A18, SLC34A1, SLC51B, SLC67A1, SMC1B, SMCO2, SPDYA, STK31, TEKT3,
TESK2, TEX264, TFPI2, TGOLN2, THEM6, THNSL1, TIFA, TLR1, TMEM182, TMEM97, TMPRSS11F, TNMD, TNNT3, TRIM61, TRIM63, TRPC6, TSPAN15, TTC8, TUBB3, TXNDC2, UBE2U, UBXN2A, UNC93B1, USP54, VEGFC,
VPS16, VRTN, ZFP41, ZRANB3

Experiment: SMAD4 MUT MOUSE GSE47811 CREEDSID GENE 2626 UP
